Organism: Homo sapiens
Source: Harmonizome dataset GEO Signatures of Differentially Expressed Genes for Viral Infections
Set type: virus perturbation
Association: gene-virus associations by differential expression of gene following viral infection
Measurement: gene expression by microarray

Increased expression (300):
REL, PPP3CC, LGALS3BP, RBM3, PDE12, SERTAD2, EME2, MAEA, BUD13, MUM1, NUP93, TMEM192, ESRP2, PXMP2, ZFP36, SLC71A2, CHKB, ZNF550, ZDHHC16, CELSR2, IER2, CDK2, ERVH-4, MRM3, KMT5C,
RNF7, TRIM3, MASTL, KLF3, METTL3, DDX3X, ARHGEF11, HES1, POGLUT1, BRME1, ZNF655, MORC3, GCH1, ZNF461, SPINDOC, TBC1D2B, OVOL2, LOC285812, ADHFE1, EIF2B5, XPO1, RNF114, MPP2, TRMT61B, DCAF8,
YTHDF3, WDR20, RPS27, TMEM101, SGK1, FOS, H3-5, ATAT1, ULK3, TANC2, CDK12, ARGLU1, HAS3, MCRS1, GXYLT1, ZNF577, OXSR1, PHF2, TRMT1, CCDC93, SMARCC2, BCLAF1, SLC25A51, LRRC4, LOC220729,
RPL18A, MRPL46, DONSON, DHX35, MARCHF8, ARL6IP6, CEMP1, METTL9, PSAT1, PER2, SAP130, CEBPG, FAF2, FEM1C, ZNF200, DYRK1A, MTG1, MSL1, ZNF266, LRIG3, PLIN4, HES4, H2AC17, MARK1, DNMBP,
SETD6, HNRNPD, YJU2B, TBCC, ABT1, ZBTB24, POLR1D, EGR2, TJAP1, PMPCA, ZNF274, TNFRSF11A, SEMA5A, CCNL2, ZNF823, HPS1, DBNDD2, ARSK, PGBD2, IGSF9, ADIPOR2, AHR, NLGN4Y, ELK4, MPRIP,
YAF2, ENY2, CRYBG2, INTS7, MCL1, LOC729732, MFF, ARNT, INTS6, PEX14, RAP2C, SLC25A25, FUBP3, FHOD1, NFKBIA, COG8, MRPL35, ERLIN1, DDX39B, AEBP2, STX16, TET2, RMC1, RFXAP, PPP2R5A,
JUNB, SMAGP, RWDD4, SLC25A35, ZNF248, ADAM17, RCOR1, TENT4A, DUSP1, RNF19B, RPL36A, IL37, RABIF, RPS19, PPFIBP2, CDCA4, SPATS2L, NFXL1, HNRNPR, C1orf162, ENGASE, BNC1, NFKBID, FBXO46, TENT5A,
FYRD1, HAUS3, ENTR1, IRX2-DT, PAN2, TFDP1, C1orf159, PPP1R10, USP31, FAM117A, RAB40C, NDUFAF6, MRPL11, PIGN, LOC341056, NSUN5, LOC100507217, RAB3A, PHAF1, SPTBN5, NASP, HEXIM1, KLHDC3, ODC1, TACO1,
MSL2, DNAJA2, ING1, GATAD2A, NUP88, PHC2, WDR26, UST, BHLHE40, VPS72, YTHDC1, C1orf21, PRR22, CCDC85C, KMT5A, SLC38A1, TRIM38, SMPD4, ARHGAP21, ZNRF1, EXOSC2, LPAR1, CPOX, PLXNA2, SYVN1,
ERCC3, RPP25L, PUS1, GPATCH8, ELOF1, CHTOP, RPL17, HDHD5, GEMIN8, CPNE2, AJUBA, LOC399491, INO80, ZNF28, CORO1C, RPS6KB1, TAF5, LINC00667, TIMCC, LSM14A, MEPCE, SRRT, RBM4B, TRIOBP, GRHL3,
SCAMP4, BRD1, TP53BP2, SRCAP, WHAMM, BLNK, RERE, THSD1, PHLDB3, RASSF9, TMEM18, MALAT1, UTP11, SAPCD1, RPL13, ZNF512, MLXIPL, HDHD3, PDLIM5, JARID2, ASAP1, ZFYVE28, FANCC, DNA2, SH3GLB2,
BCL11A, TGFA, SOCS7, U2AF1L4, TRIM24, AGFG2, TRIM25, NMT1, ARID5B, TBP, ARHGAP19, RPS8, CPSF7, TATDN2, CSNK1D, AGK, PGLYRP4, WDR37, DEPDC5, LOC100130741, MXD1, POMT1, RRP1B, FIGNL1, C1orf116

Decreased expression (300):
LINC02381 NGRN ATP6V1G1 LEPROTL1 COPA COPB1 TP53BP1 LOC644656 LETM2 NSF RARS2 TCEAL3 OGFOD1 NDUFAF8 PGM3 COG6 SYS1 BNIP3 CREB3L4 TMEM209 KIAA1191 ZNF652 YIPF6 ARB2A SRP14
FBXO2 PMPCB YPEL5 COX6C SLC39A9 KTN1 HSPA4 TCEAL5 TRPM3 UBE4A TMEM70 BROX SOCS4 CACNG6 COPB2 BCAS3 DPH3P1 BPHL ZNHIT2 P4HA2 ZDHHC4 DRAM2 WDPCP RNF11 LOC257396
SAV1 MIB1 VAPA AKR7A3 C3orf18 RGPD5 CCDC122 RLIM LOC100506098 PARS2 DAD1 ORMDL2 FBXO33 BNIP3L ZMPSTE24 NMB PSMB5 RAB12 YIPF5 COPS4 IL13RA1 TCEAL6 GABPA TCF12 EMC7
LRRCC1 NIP7 MTSS1 RPS6KA1 CCDC28A PWP1 TRNP1 GOLM2 CCT4 TMTC3 PDS5B SAR1A TSPAN6 FBXO28 CWH43 ATP6V1E2 EIF3D NSRP1 RBM27 YWHAQ ITGB1BP1 HSPA8 TRIQK TCEAL1 GBE1
QTMAN MYO5A PTPN11 MYL12A GPN1 PPIE ARLN UGGT2 NDUFA1 CAB39L EXOC5 PLS1 AGTRAP POLR2K CMTM4 A1BG ANKRD50 EIF4A2 RNPC3 MAN1A2 ARIH1 GMPR2 ETF1 PEX11A SOD1
PLAG1 DIAPH1 CSTF2T KIF2A ZMAT2 DET1 TMEM230 MYO5C PTS IGIP ASB3 DDX52 FYN GGT1 CD59 RNF14 PAFAH1B2 PSMG1 DPY30 SS18 SENP5 RPL14 ABRACL UBE2W GABPB1-IT1
FERRY3 NBEA GOLPH3L ATP6V1D RB1 NVL UBQLN1 NDUFB8 SFXN3 MIGA1 POC1B NDUFAF1 TIMM17A TRMT13 TXN PPP2CB PAIP2B CEP85 ZNF264 MORF4L2 CKB DYNC1LI2 INIP CCDC91 AMY1C
SDHAF4 CPEB4 KLHL8 NUPR2 SNX3 GLS NET1 UBE2Q2P1 CDK14 RFX7 EPHX2 KLHL24 TLCD2 NBAS ATF7IP DNAJC10 YES1 HIPK3 AHSA1 CBR4 H2AC6 MYO1B TCP10L FZD3 TMX1
RDH14 PRKCI HNRNPAB TOR1AIP2 OMA1 C1orf87 NDUFS1 CCNDBP1 PITPNM1 ALCAM NARS1 H4C11 FOCAD VPS41 NDUFAF3 PPP1CB MED31 MRPS10 TFDP2 RUVBL2 TOMM7 STARD3NL SPHAR RBAK MRPS6
STT3B CRLS1 RPRM SLC5A3 SAP25 TP53INP1 GPX8 PSMB7 VPS52 SECISBP2L ATP5MC2 PCMT1 ANKUB1 ZNF644 BDH1 CCDC88C PROM1 RASSF10 TMEM9 STAU2 MTPN ISCU LARP6 TPP2 GNPAT
NDUFB1 SLC49A4 SMARCD2 PEX26 PACSIN2 SETD7 SH3BGRL NICOL1 CYB5R3 YWHAG MAGI2-AS3 SLC26A1 PRPS1 LTBP2 RIDA CBX3 MYH10 ATP13A3 CPQ BMERB1 GTPBP8 MRPL53 RSL24D1 ITPRID2 HCST
SNAPC3 MAPK1 C4orf33 TAF13 MPV17L SNX2 FNBP1L COX16 ENTPD3 MGST3 MPDZ SGCB BIRC7 DMD VDAC3 TRAPPC11 HHAT AKAP6 NDUFB3 GDPD1 NOAZFP SLC52A1 PROS1 ORC4 KPNA4

Set: SARS-dORF6_48Hour_23935999_GSE47960
Study: GSE47960
Link: http://www.ncbi.nlm.nih.gov/geo/query/acc.cgi?acc=GSE47960
